Organism: Homo sapiens
Source: Enrichr library Sciplex Drug Perturbation Signatures 2025
Set type: genes differentially expressed after treatment with a drug or compound
Resource: https://jaspar.elixir.no/

Up-regulated or higher (499):
HSP90AB1, PRKAR2B, COPS5, SIK2, RGS12, AP1B1, HDLBP, KTN1, PCSK6, KIAA0319L, GFPT1, AKAP9, SDHC, MAFG, DLG5, TESK2, TCF20, OSBP, VDR, PPP6R1, UBE2K, PHLPP1, SRPK2, RPLP2, SERBP1,
EIF3M, WDR59, AFDN, LIMK1, G3BP2, TAB2, GRIN2D, DGCR6L, LRBA, GUK1, CRTC1, SLC25A1, PTP4A2, CAVIN1, B2M, CALN1, MED16, RPS29, LOC112694756, RPAP3, MYCBP2, RPS14, BMP2K, GAPDH, FTH1,
UQCRC1, IGSF1, LDAH, CCNT2, PRRC2C, ARL15, NIPA1, FLNC, PIP5K1C, GTF3C3, GDI2, PBK, HEATR1, TACC3, RBM28, CPEB4, CHCHD2, MAP4K4, PRAME, PRKCB, RAB6A, STK24, INVS, ACTR3, RPN1,
RAPGEF2, SLC38A2, VPS13A, GPN2, NRM, PPM1G, EEF2, TNPO3, SATB2, RAB8B, SF3A3, PRDX2, WDTC1, CHD4, MTPN, CLSTN1, HDAC4, FSCN1, TMEM116, FRYL, TMC6, WBP11, GORASP2, TRIM67, TMEM156,
MAP1B, SPIDR, MND1, TMEM161A, ZBTB35, SMARCC2, RNF130, UNC13D, KARS1, SEC24C, RAB3GAP2, ZDHHC2, SLTM, POTEF, MEIOB, ARID1B, SLC25A25, CORO2A, CENPU, NUP88, PABPC1, ABCC4, ANXA7, AVL9, AMMECR1,
PKM, TMUB1, TBL1X, SNX9, EEF2K, LIMS1, PRDX5, AIDA, IBTK, MAPKAPK2, GAN, NIPAL3, TMEM63A, CCDC91, HECTD1, SH3BGRL, LYPLA1, ACAD10, SEC11A, TRPS1, MOCOS, BRINP3, PTMA, XXYLT1, WT1,
FUBP1, FARS2, ICE2, PLCB1, PRKCI, MLXIP, P4HA1, IMMP2L, PIGL, ESR2, JRK, CRLS1, ZMYM2, ATP5PB, UQCRH, DDX59, ANAPC5, CYTH3, TARS1, LEPROT, ACTN4, SRGN, HNRNPA1, PACS1, ACVR1,
NUP153, WDR62, KANSL1, SERPINB1, SSR3, BRD10, ANKRD26, PPP3CC, ZCCHC24, DNPEP, NFE2, STXBP5, POC1B, NUDT3, TCERG1, ECE1, CD47, SOX6, USP6NL, LSM7, PNISR, AARS1, CYTH1, YDJC, ZNF611,
ATP11B, RPL7L1, CLTCL1, THADA, SND1, ARHGAP6, SGO1, SSBP1, TLN1, PHIP, COX19, RABEP1, CCDC12, PDLIM5, TBC1D5, ZNF260, ZNF804B, PLIN2, ZNF431, TYW1B, DNAJC24, NUP155, DAD1, CLOCK, NPRL3,
NFATC2IP, PABIR2, RPL7, KIAA1958, USP7, COX8A, EMP3, KHSRP, SMG6, MDM4, NCOR2, HUWE1, HIVEP1, XRCC6, PPME1, CALU, LRIF1, BRD4, SLC7A1, RPL10A, SSR4, CDK6, MICU1, CKAP5, MARCKSL1,
CHMP1A, RBFOX2, RPL14, CENPP, KDM7A, CENPF, SUZ12, BTAF1, HMGA1, SMAP2, AHI1, NUP62, MAVS, YIF1B, GOPC, DIAPH3, GMPR, PTBP1, HOOK2, FTL, ACAP2, VMP1, TTC27, WDR83OS, TOP2B,
UBR5, STAT5A, ZNF518A, SIPA1L1, CPEB3, BIN3, KNTC1, RPS8, ACOT8, NDRG1, ACOT13, PPP1R12A, STAT5B, PDIA6, DESI2, CHD1L, TES, PPP1R9B, XIAP, ZCCHC17, NIPBL, IRAK1, TNIK, RHAG, BIRC6,
CMSS1, CENPC, PNPT1, ELOVL1, CELF1, ZGRF1, SLC39A11, ZMYND8, SET, SMG7, HNRNPA2B1, DYM, MCM4, SLC1A5, STK38, NUBPL, NLK, RPL30, EXOG, BRWD3, SAE1, SLC37A3, TAX1BP1, UBL4A, MGA,
SACK1A, HSD17B11, ADAM10, ST13, NT5C3A, ASCC1, RPS11, YIPF4, USP37, ENOSF1, NDUFB7, CDC42, MCM10, TAPT1, UBAC2, MAP2K7, PACSIN2, RPL7A, LAMP2, PSMB7, TBL1XR1, PPP6R3, FBXL12, FBXW7, CLCN3,
RPS18, CDK12, TUT4, EIF1, UBE2G2, TMEM120B, LMBR1, MAPRE2, VTI1A, UBE2D3, CEP57L1, FBXL13, DENND4C, UBE3A, CYCS, USP9X, PFKFB4, RICTOR, GBE1, ATP5F1A, EIF3E, AUH, MUSK, HMGB1, ARL5A,
RNF24, EFHC2, TUBA1B, ADGRB3, RNASE3, PPHLN1, UBAP2, IQGAP1, TRIM28, RNASET2, PSMB5, HMBOX1, NKTR, RPS12, HBG1, VCP, DNAJC16, PLEKHA8, GRB2, PARP14, MTHFD1L, GFM1, PSEN1, MARK2, R3HDM4,
DHX9, ITGA5, CPQ, RNF216, RPL3, PHF21A, NCOA4, FAM162A, ZNF445, PUM1, LARS1, GPATCH8, LNPK, DDX17, COLGALT1, DHRS3, BAZ2A, ELP4, RHOBTB3, RDX, KMT2C, DMXL1, MTHFD2L, MTCH2, DMD,
MARCHF6, RBM15, UBE2Q2, INTS13, KLHL22, TARBP1, SOD1, FYB1, SSX2IP, PFN1, SORT1, INO80, MTHFR, DAPK1, PLOD1, PDZD8, TFRC, EVI5, PSMD4, SLC39A10, PARD3B, CDH12, JADE1, CWC22, SAMD8,
CCDC88A, GATA1, RAPGEF1, CDK5RAP2, STK40, XPOT, GOLGA4, ENO1, TMEM267, AQR, NOL9, PRCC, MAN2A1, FKBP14, BCR, ANKRD23, SCD, KDM1A, LARP4B, VPS72, RBMX, FOXO3, BCL2L13, MAP4K3, ATP5MC1,
SAFB2, ELOVL6, PRKAR2A, GRB10, TIAL1, EIF3A, HYCC1, SCLT1, VAMP2, ZZZ3, VKORC1L1, PPARGC1B, STX8, ITGB1, ATP5MC3, PMEPA1, SLC2A3, WIPI2, CTSB, NAA25, EGFL7, PRPF8, APOE, HMG20A

Down-regulated or lower (499):
ICE1, BCL2L1, NEK7, NMU, UNC13B, ANGPT1, PTGES2, PIP4K2A, ANKS1A, SBF2, HIBCH, IL27RA, BLVRB, EPHB6, MAML2, NPLOC4, GART, ZNF644, SMCHD1, MCU, ASPM, MIA3, FANCI, RPLP1, PRR16,
GABRE, ELOF1, CTNNBIP1, WNK1, CYP20A1, AFF1, GGT7, CCDC47, DOCK8, ATRX, UBA6, RPL32, TMEM131L, CR1L, DHDDS, ZC3H13, HNRNPU, UBA2, SCAF11, MARCHF3, MEIS2, PRKDC, TMEM38B, UBR1, ARMC8,
SIPA1L3, NCAM2, BRIP1, LIN28B, EIPR1, MPHOSPH9, GIPR, ITCH, LRRC61, LSM12, SCYL2, CD2AP, CUL3, HNRNPD, ST3GAL2, DLGAP3, TMEM181, AHCYL2, UVRAG, LMBR1L, ACIN1, SCARB1, METTL8, SREBF2, UQCC1,
PPIB, CORO1C, RCC2, PKN2, PEX14, SLC44A5, UTRN, DNAJC21, RRP12, CEP192, SRPK1, ITSN2, HNRNPR, NUP160, CSDE1, DCUN1D4, RPS2, EFCAB14, CDC42BPA, ATP2A3, CRLF3, STON2, PRR14L, ARG2, EGLN1,
GYPE, SEMA4B, DHX36, NOL4L, SGMS1, SLC25A17, NFYC, PRPF38B, EIF4G1, NR1H2, RB1CC1, PXDN, SLC25A12, PRKCA, RABGAP1L, ARHGEF12, ACOD1, HNRNPC, SLC27A5, NBEAL1, LTBP1, ASAP1, RAB2A, RC3H1, TNFRSF10A,
PHTF1, ZCCHC7, GNGT1, CLIC1, BCLAF1, MGRN1, RTN4, TBC1D22A, SRP72, P4HB, L2HGDH, RORA, STAG2, ZEB2, CFLAR, RBM19, AOPEP, MOB3B, ATP6V0A1, DPM1, HBE1, NCAPG2, BARD1, SLC33A1, HOMER1,
BUB1, TNKS, WAPL, TRAP1, PSMD14, MPZL1, ATG10, IREB2, TBP, RC3H2, CENPE, PIGN, FNDC3A, MAP3K7, PRPF6, FAM120A, USP42, TNRC18, ZNF106, TANGO2, RCSD1, NCOA2, PPIP5K2, TASOR2, DHX30,
TMEM131, TFPI, DYNC1H1, RNF4, ZNF675, SPPL2A, SIN3A, MSMO1, VAPA, NCOR1, FASTKD1, DNAJC1, PFKFB3, RPS6KA3, CEBPZ, ZKSCAN1, RAB5A, PPM1H, KIFC3, AATF, AHNAK, UBE2R2, PPP2R5A, FAF1, RBM39,
PIGK, EML4, LRP12, G3BP1, TXLNA, WWOX, SMC5, WDR45, MDM2, LRRC8B, TSLIG1, SH2B3, CSNK2A2, NT5DC3, RERE, CHD9, GATA2, AP3B1, ACADM, YLPM1, KCNH2, PTPN12, SOS1, GMPS, CAPZA1,
TAC4, FAF2, CCNI, GPBP1, TENM1, TANC2, BMAL2, SQSTM1, GMEB1, CRKL, GNPDA1, GRSF1, RSL24D1, RAB1A, ATG5, RABGAP1, PCMT1, MBD5, SMARCC1, MRPL13, SLC38A1, SSH1, ST3GAL3, RNF38, LRCH3,
ADGRV1, USP24, ZBTB11, DIAPH1, PCSK7, MAN1A1, PCCA, KDM2A, RBBP4, CFAP161, LTBP4, CTNNA1, TLK1, SEPTIN9, STK4, SLC25A33, AHDC1, WAC, SPRED2, KDM4C, MEGF9, HS3ST3A1, DDX56, ARFGEF1, LBR,
NLRP1, ERI3, RREB1, CERT1, AP1S2, SETX, MAPK1, DMTF1, CLIC4, CDC14A, MED13, VRK1, EXT2, CHCHD3, ANKRD13C, BMPR1A, FOXP1, CLTA, NCALD, RHEB, UBE3C, GTF2E2, FHIT, SEC31A, GPHN,
MBOAT2, TET3, NDC1, AGO3, LARP1, ACSL3, ZNF292, KRIT1, PRMT3, GPHRA, PUS7, CTDSPL2, SLC25A2, SFT2D2, CEP350, NPC1, MAP4, EIF3L, TBCA, GFM2, REV3L, BRWD1, ATP1B3, ECPAS, OSBPL9,
ADAMTS3, CREB3L2, NUP98, GNL2, ZFPM2, CDK13, MAN1A2, CCT6A, ZFAND3, FLNB, AFG3L2, DNASE1, RFWD3, SLC19A2, BACH2, SLC25A21, ANKRD10, SRSF4, CDK8, FAM13A, DUSP16, NARS2, CA8, LDLR, DNAH14,
CAPN2, RLF, PIGU, PPM1E, TMCO1, FDFT1, ARHGAP15, TMEM135, PHACTR4, GNB1, TAOK1, CANX, TPR, ALG8, BZW2, TMEM59, RPS4X, BDP1, TRIP11, DEAF1, EP400, PPP3CB, SUSD1, MTA3, AIG1,
FCHO2, ALDH1A2, SMYD3, SCAI, PROC, CLTC, DNAJC8, STYXL1, HYCC2, PRKD2, CNOT10, AP2B1, YES1, XRCC5, DSTYK, WDR70, ACACA, MRPS27, NAP1L1, LSG1, EIF3J, SELENOI, GULP1, RNF103-CHMP3, SCFD2,
CD44, ATM, SSH2, NEDD4L, BLTP2, USP15, GLG1, EIF4G3, PTPRJ, RAD51B, ABCF1, INPP5B, CHPT1, RAI14, NUMB, USP12, PLCD1, MMS19, PUM2, MARCHF7, DFFA, PIP5K1A, ABCC5, NDE1, PPP2R5E,
GAPVD1, LNX1, VCL, UBP1, CRADD, NUP107, MGST3, DNM2, IDI1, HSPA9, HAT1, TMCC1, TTC28, TRPC4AP, CDC25C, SPTBN1, MACC1, PKP4, TRPM7, FAM171A1, CAMKMT, RNF11, SKIC3, ABCC1, RABEPK,
SETD5, CASS4, MCM7, EIF3H, YIPF6, SLC9A1, ATP13A3, CENPN, PPIL2, KATNBL1, LMNB1, TENT2, GAB2, ATG7, HSP90AA1, TET1, MAP3K2, OLA1, INTS7, WDR26, KIZ, KHDC4, S100PBP, SRSF10, MRTFA,
MGAT5, MED13L, SCMH1, SEPTIN11, HPCAL1, DCAF5, BAZ1A, PPP2R5C, VWDE, SMARCA2, MSH3, MAGT1, ZNRF1, BCAP31, SNTA1, KDM4B, CARD11, TNRC6B, PTBP3, UBR3, CRK, PARD3, CCT3, CLIP2

Gene set: K562 CLEVUDINE 100NM 24H
